Igf1 KO mouse GSE65202 sample 1318
Mus musculus, Enrichr library Gene Perturbations from GEO

Study: GSE65202
Set type: genes differentially expressed after knockdown, knockout, mutation or overexpression of the named gene
Resource: http://www.ncbi.nlm.nih.gov/geo/

Up-regulated or higher (358):
Txlnb, 2310002L09Rik, Or8k23, Ciroz, Mir1a-1, Asic4, Hyal6, Itgb1bp2, Chrna1, Mettl21e, Ucp1, Zfp352, Tnni2, Tnxb, Cbln4, Pygm, Myoz1, Or4k15c, Taar7e, Tex22, Trim55, Gpd1, Or10d4c, Adss1, Cidec,
Apobec2, Or8g51, Cacna1s, Serpina3h, Or2ag12, Nptx2, Mir302d, Des, Or4c100, Fbxo24, Mir216a, Asic3, Cacng1, Tesl1, Padi2, St6galnac1, Tnni1, Mhrt, Adig, Gm4841, Prl5a1, Nmur1, Myoz2, Sall4, Myf6,
Cpt1b, Slc10a6, AF067063, Or1e34, Or2g7, Vgll2, Kcna5, Or5b94, Sprr1a, Tuba4a, Asgr2, Tnnc2, Egfbp2, Popdc2, Vmn2r129, Gm1604a, Htr3b, Myl1, Or7a39, Mylpf, Or2h1, Rpe65, Samt2, Rai2, Mylk2,
Mcpt4, Myh4, Lhb, Casq2, A530040E14Rik, Ldb3, Habp2, Klrg1, Tecrl, Synpo2l, Hjv, Or10ak8, Tnnc1, Myom3, Tas2r109, Ifitm6, Cfc1, Snord115, Bglap, Sypl2, Or5p80, Myh3, Vmn1r32, Or6c66b, Htr3a,
Fam163b, Inpp5j, Dmrtc1b, Slc7a15, Ckm, Trem1, Vmn1r215, Hoxa11, Gm11437, AW551984, Unc5cl, Krtap10-22, Prss55, Ces2a, Trim54, Or7g32, H2ac6, Mustn1, Hcst, Lrrc14b, Cav3, Zfp534, Tpm2, Or1e26, Fhl1,
Gm5592, Cox6a2, A930003A15Rik, Ttn, Chst13, Ca10, Lmod3, Rrad, Or1j13, Slc4a11, Or11g24, Defb4, Vmn1r74, Wnt9b, Myh2, Vmn1r1, Mir194-1, Gm10548, Oxct2b, Smpx, Sln, Ache, Eef1a2, 4930578I06Rik, Eno3,
Mir212, Or10v1, Nps, Best3, Ankrd2, Myom1, Sbp, Casq1, Slc25a54, Cox7a1, Scn10a, Akr1c12, Krtap3-1, Nppb, Yipf7, Ntmt2, Cnga3, Sh3bgr, Mcpt2, Zdhhc25, Lce1f, Prss51, 3425401B19Rik, Lrrc2, Or5an10,
Gp9, Kbtbd12, Mybpc2, Or8d1, Upp2, Lrcol1, Mir133b, Ddo, Myot, Mlf1, Olfr197, Or5b120, Klhl31, Ermn, Actn3, Hspb7, Xirp1, Lrtm1, Ryr1, Tmod4, Or8g18, Serpind1, Tmem182, Or8k31, Krt6a,
Or2q1, Klk15, Pdlim3, Cntn2, Cd209c, Myl4, Mlip, Nefl, Fndc5, Mir680-3, Alpk3, Or4f6, Speer2, Sbpl, Klhl30, Fsd2, Myom2, Klf17, Actn2, Lrrc39, Mcmdc2, BC002189, Gm5114, Or4d5, Or2b11,
Or5b113, Smim10l2a, Fitm1, Ankrd1, Trim72, Ppp1r3a, Actc1, Apoc2, Gjd4, Myl6b, Or2a14, Hrc, 9830107B12RIK, Or2ak5, Rdh7, Mir448, Or9i1, F2, Or4a27, OLFR13, Syn1, Flnc, Tgm7, Slc17a6, Fbxw20,
Myl2, Abra, Asb2, Klhl41, Or6k14, Myo18b, AA388235, Arhgap36, Sowahd, Xirp2, Pgam2, Ckmt2, Klk1b27, Scg5, Wnt4, BC048562, Or2d3b, Bean1, Srl, Myod1, Cd7, Gjb3, Chrna9, Neurod1, Ankrd35,
Or5b107, Sit1, Mstn, Acta1, Cidea, Smyd1, Srpk3, Or13j1, Fgf6, Hspb1, Gm8884, Scn4a, Mir155, Lce1c, Slc6a20b, Atp1b4, Or5h19, Tktl2, Atp2a1, Mir341, Lmod2, Or1j20, Defa30, Or6z5, Gm773,
Slc30a8, Tmem38b, Gp2, Ampd1, Gatm, Kcnc4, Or9s14, Klhl40, Tcap, Or5b98, Neb, Mir1a-2, Rit2, Snai3, Sncg, Ttc9b, Vmn1r86, Tmprss11b, Mypn, Pate11, Stmn2, Slc25a29, Mybpc1, Hoxc6, Mir7b,
Or8g27, Mir146b, Or6k2, Csrp3, Rtn2, Mylk4, Nrl, Myh8, Tnnt3, Glp1r, Or8b50, Mir346, Pirt, Myh7, Myl3, Cox8b, Or1j21, Adh6b, Igkj1, Defb34, Ifna16, Asb12, Lsmem1, Dpysl5, Or5ak4,
Ifna15, Or51i2, Pianp, Mymk, Rhov, Sprr2a2, Il13, Dhrs7c

Down-regulated or lower (242):
Gypa, Nat1, Cnr2, Casp1, Map1lc3b, Panx3, Taar7d, Ibsp, Or5g26, Ucma, Insl6, Cd59b, Idi1, Or52h1, Aldh8a1, Zfp811, Lrrc63, Mir491, Cct6b, Gm6133, Shox2, Tmsb15l, Spp1, Cldn2, Mirlet7c-1,
Arhgef37, Clec2i, Foxl3, Mir101b, Cyp4f39, Sqor, Sirpd, H2ac23, Or5b124, 4930447F04Rik, Txlng, Gad2, Ugt2a2, Ascl3, Mup5, Adam26a, Mmp13, Pmp2, 4933411K16Rik, Sgms2, Zfp600, Cd200r1l, Zfp934, 5330432E05Rik, Mir30a,
Sult2b1, Mir148a, Cfhr2, Col6a5, Mir125b-2, BC031361, AI182371, Svs3b, Svs6, Hbb-b1, Dnaaf6, Fam181a, Sycp3, Or10ad1b, Satb2, Lilrb4b, Kndc1, Mup7, Qrfprl, Zfp114, Vmn2r24, Rasgrf2, Cd209a, Nlrp9c, Kcnj16,
Gm4736, P2ry12, Mir181b-1, Eras, H2al3, Sult1c2, Pabpc6, Grk4, Olfm5, D130046C19Rik, Toporsl, Dleu2, Stpg4, Tlcd4, Pabpc2, H2-T22, Mgarp, Mir361, Acad12, Mirlet7f-2, Nsun7, Rgs13, Slco1b2, Bank1, Or52e19b,
Lrrc18, Mir126a, Ttc23l, A630010A05Rik, Acaa1b, Mir1839, Loxl4, Adam5, Tagap, Mir190a, Kmo, Col10a1, Dcdc2a, Bsx, Cxcr5, Thap2, Clmb, Cdrt4, Il7r, Enpp6, Coxfa4l2, 4930528A17Rik, Or2b28, Tnfsf9, Or1e22,
Padi4, 4933402J07Rik, 2310001K24Rik, Cdkl1, Dmp1, Sh2d4a, Zfp986, V1ra8, Zfp935, Or2h1b, Il5ra, Ca8, Ccdc175, Serpinb11, Cimap3, BC049692, Gm1553, Zfp345, Gpr34, Hmgb4, Bcl2l10, Cd209f, Mir181a-1, Opalin, Mir322,
E330037G11Rik, Gtf3c2, Zscan12, Gm12271, Slc25a21, 4930560O18Rik, 5730507C01Rik, Lrriq3, Clec12a, Gm14434, Ppil6, Rassf6, H2ac8, Rnf32, Vmn1r187, Sertad4b, Gk2, Riiad1, Or6c75, BC049762, Vmn1r53, Mir542, Mir216b, Krtap7-1, Mlkl,
Cfap100, Hormad2, Ephx3, Gpr160, Vmn2r81, 4933427D06Rik, 1700008O03Rik, Aox3, Gm1527, Rnf133, Slc13a5, Adgb, Psg19, Lemd1, Stra8, Zfp949, Gvin-ps6, Mir19a, H1f8, Vpreb1a, Bhlhe41, Rbmxl2, Fgr, Or5p60, Slc22a30,
Lrp2bp, Dcstamp, C130046B21Rik, Art2b, Rp1, Phf11c, 3426406K10Rik, Atp6v0d2, Aoah, Gdf6, Lipi, Frey1, Ces1c, Defb48, Lilrb4a, Il13ra2, Ptgfr, Rem2, Nlrc4, Or51ah3, Spata31e5, Tinag, Ppp3r2, Phex, Brd8dc,
4933409G03Rik, Nmur2, Tbr1, Vdr, Hoxa5, Gabrp, Flg2, Dcpp3, Or5m3b, Alb, Krtap13-20, Tas2r136, Mir18, Scel, Or5w14, Bfsp2, Igf1
